# CPC011 A549 6H-fluticasone propionate-10.0

Organism: Homo sapiens
Source: Enrichr library LINCS L1000 Chem Pert
Set type: genes differentially expressed after treatment with a drug or compound
Resource: https://clue.io/

Up-regulated or higher (67):
KATNA1 ATF4 PPIA CXCL2 CTAGE11P ASPH NPAS2 C14orf93 GLP2R CCL19 DPH2 FBXO21 ALDOA ALDH9A1 CCHCR1 ARID5B CSF2RA NPHP4 BNIP3 ADCY1 HLTF RRN3 BUB1 LGI1 DNASE2
ASB4 RASGRF1 CYTH1 BTBD2 TRIM13 C11orf71 CTSE AHCYL2 ARFIP1 NOL3 GUCY1B1 SLC5A6 DYRK1B DNAI2 LAP3 TIPARP CENPS CAPZA2 ADRA2A CLEC1B PLS1 CDC23 CCDC59 HEBP1 HBS1L
ABCD3 NOX1 AP1M2 CCL18 CYP1A2 ZNF451 PRCP PRDX1 MAP7D1 GTF2H2B CCDC40 AKAP1 ITGB4 SMYD3 BTD ADRA2B CNOT3

Down-regulated or lower (57):
- ABCA5 (ATP binding cassette subfamily A member 5)
- ABCA6 (ATP binding cassette subfamily A member 6)
- AGPAT3 (1-acylglycerol-3-phosphate O-acyltransferase 3)
- AGPAT4 (1-acylglycerol-3-phosphate O-acyltransferase 4)
- ALDH3A2 (aldehyde dehydrogenase 3 family member A2)
- AP3S2 (adaptor related protein complex 3 subunit sigma 2)
- AQP1 (aquaporin 1 (Colton blood group))
- ARHGAP35 (Rho GTPase activating protein 35)
- ARMC9 (armadillo repeat containing 9)
- ASMT (acetylserotonin O-methyltransferase)
- ATN1 (atrophin 1)
- ATP1A1 (ATPase Na+/K+ transporting subunit alpha 1)
- ATP2A3 (ATPase sarcoplasmic/endoplasmic reticulum Ca2+ transporting 3)
- ATP2C1 (ATPase secretory pathway Ca2+ transporting 1)
- ATP6V1C1 (ATPase H+ transporting V1 subunit C1)
- ATXN7L1 (ataxin 7 like 1)
- BAG4 (BAG cochaperone 4)
- BAHD1 (bromo adjacent homology domain containing 1)
- BCLAF1 (BCL2 associated transcription factor 1)
- C6orf62 (chromosome 6 open reading frame 62)
- CACNA1I (calcium voltage-gated channel subunit alpha1 I)
- CARMIL1 (capping protein regulator and myosin 1 linker 1)
- CDHR1 (cadherin related family member 1)
- CLDN7 (claudin 7)
- CLPTM1 (CLPTM1 regulator of GABA type A receptor forward trafficking)
- CREM (cAMP responsive element modulator)
- CRHR1 (corticotropin releasing hormone receptor 1)
- CYP3A43 (cytochrome P450 family 3 subfamily A member 43)
- DNAL4 (dynein axonemal light chain 4)
- DPF2 (double PHD fingers 2)
- EHD3 (EH domain containing 3)
- ERLIN1 (ER lipid raft associated 1)
- FAM149B1 (family with sequence similarity 149 member B1)
- FBRS (fibrosin)
- FDFT1 (farnesyl-diphosphate farnesyltransferase 1)
- FGA (fibrinogen alpha chain)
- GAPDH (glyceraldehyde-3-phosphate dehydrogenase)
- GDPD5 (glycerophosphodiester phosphodiesterase domain containing 5)
- GOLGA2 (golgin A2)
- GTF2E2 (general transcription factor IIE subunit 2)
- GYG2 (glycogenin 2)
- GYS1 (glycogen synthase 1)
- HDGFL3 (HDGF like 3)
- KCNQ3 (potassium voltage-gated channel subfamily Q member 3)
- KCNS3 (potassium voltage-gated channel modifier subfamily S member 3)
- NOS3 (nitric oxide synthase 3)
- NPR2 (natriuretic peptide receptor 2)
- PROS1 (protein S)
- PTK2B (protein tyrosine kinase 2 beta)
- PTPRF (protein tyrosine phosphatase receptor type F)
- RAC2 (Rac family small GTPase 2)
- SERPINA6 (serpin family A member 6)
- SH3BP5 (SH3 domain binding protein 5)
- SNHG20 (small nucleolar RNA host gene 20)
- SYK (spleen associated tyrosine kinase)
- TMCO1 (transmembrane and coiled-coil domains 1)
- XBP1 (X-box binding protein 1)
